Organism: Rattus norvegicus
Source: Enrichr library DrugMatrix
Set type: genes differentially expressed in rat or human cells and tissues after a compound
Resource: https://ntp.niehs.nih.gov/drugmatrix/

Up-regulated or higher (327):
Acp5 Acta1 Acta2 Actn2 Actn3 Acyp1 Adgre5 Agl Aif1 Akr1a1 Alox5ap Amfr Anapc11 Apoa1 Arhgef3 Arid2 Arpc1a Arrb2 Atg101 Atg16l1 Atp5f1a Atp5f1c Atp5mc1 Atp5mc3 Atp5po
Atp6v0b Atp6v1c1 Bach1 Bag6 Baz1b Bnip3l Btf3 C1qa Calm3 Capg Carhsp1 Casq1 Cavin3 Ccl6 Ccni Cd53 Cd74 Cdr2 Chordc1 Chst12 Cib1 Cic Cisd1 Ckm Cln6
Cma1 Cndp1 Cnn2 Coa5 Col1a1 Col2a1 Commd8 Coq10a Cotl1 Cox6a2 Cox7a2l Cox8b Creg1 Cryab Csde1 Cstb Ctdsp1 Cxcl12 Cxxc5 Cycs Ddx27 Dennd4b Dhrs1 Dhrs7c Diaph1
Dkc1 Eef1b2 Eef1g Eif3g Eif3h Emc6 Erp29 Etfb Eva1b Ewsr1 F5 Fam120a Farsb Fbl Fgl2 Fitm1 Flna Fmnl1 Galnt2 Gatad2b Gda Ggh Git2 Gnb1 Gpsm3
Gpx3 Grn Gstp1 Gusb H2az2 Hbs1l Hdgfl2 Hmgb1 Hrc Hspa5 Hspa8 Hspb6 Id3 Igfbp5 Ikzf5 Ints13 Isca1 Itm2c Jak3 Jchain Kansl2 Khk Kmt5c Lamp1 Lamtor2
Lamtor4 Lcn2 Ldhal1 Lgals1 Lgals3 Limd2 LOC100910973 LOC100912041 LOC120101643 LOC685548 Lrg1 Lsm14a Lsm5 Lsp1 Luc7l2 Lyl1 Lyz2 Macrod1 Mdh2 Mgmt Mif Morc3 Mrpl16 Mrpl17 Mrps12
Mrps35 Msrb1 Mvd Myadm Mybpc1 Mybpc2 Mybph Myl11 Myot Nap1l1 Nap1l4 Ndufa3 Ndufa5 Ndufb5 Ndufb7 Ndufb8 Ndufs2 Ndufs7 Nkg7 Nlgn2 Nme1 Nob1 Npy Nrep Nsa2
Nsun2 Nudt16l1 Nudt3 Oas1k Pan3 Papss1 Park7 Pcolce Pdlim3 Per1 Phyhip Pik3cd Pitpnm1 Pkig Plbd1 Pmvk Popdc2 Ppp1ca Ppp1r12c Ppp1r3c Ppp2cb Ppp3ca Prkd3 Prpf38b Prph
Prr13 Psma2 Psma4 Psmb10 Psmb3 Psmb4 Psmb9 Psmc1 Psmc4 Psmd13 Psme2 Ptgds Ptp4a3 Ptpn18 Ptpn6 Pts Puf60 Rab4b Rac1 Ran Rasa3 Rassf5 Rbm3 Rcor1 RGD1563521
Rhog Rnaset2 Rnf10 Rnf130 Rpl21 Rpl29 Rpl32 Rpl35a Rpl39 Rpl6 Rps11 Rps17 Rps20 Rps3a Rps5 Rps8 RT1-Da RT1-DMb Rtn2 S100a4 S100a9 Sae1 Samm50 Sap18 Sar1b
Sdhb Selenow Septin1 Septin2 Septin9 Sert1 Sf3b2 Sh3bgr Skap2 Slc25a3 Slc25a4 Smad5 Smap2 Smpdl3a Snw1 Sod2 Son Sparc Spats2 Spc24 Spop Spp1 Sptbn1 Srsf11 Ssb
St3gal5 Stac3 Stat3 Stk10 Stmn1 Syk Tagln2 Tap1 Tardbp Tbc1d2b Tcof1 Tes Tgfbr1 Tlnrd1 Tmem134 Tmem147 Tmem38a Tmem50a Tmod4 Tnni2 Tollip Tpcn1 Tpm1 Tpm2 Tpm4
Tpt1 Trappc1 Trim72 Triobp Tsc22d1 Tsc22d4 Txnip Tyrobp Ubl3 Ubqln1 Uqcc2 Uqcrc2 Uqcrh Usf2 Vdac2 Vim Vps29 Vsir Wdr1 Wdr83os Ybx1 Ybx3 Ypel3 Ythdf1 Ywhag
Zc3h7a Zfp469

Down-regulated or lower (273):
Abcb10 Abhd8 Abi1 Abtb1 Abtb2 Adora3 Adrb2 Ahcy Akt2 Alad Alas2 Alox15 Ankrd13c Anp32e Anxa1 Apeh Arf5 Asns Asxl1 Atosb Atp13a1 Atp1a3 Atp1b3 Atp5mc2 Babam2
Banf1 Bcas2 Bcl2l13 Bola3 Brox Bsdc1 C1qc Ca2 Calm2 Capn15 Ccna2 Ccng1 Cd320 Cd36 Cd37 Cd63 Cdc25b Cdkn2c Cdv3l1 Cenpt Cept1 Cfl1 Cish Cltc Clybl
Cmpk2 Cnp Copb2 Cope Cpeb4 Csrp1 Ctbp1 Ctsd Ctsz Cxhxorf38 Cyp2c22 Dapk1 Deaf1 Dek Derl1 Dlgap5 Dnmt1 Dohh Dpm2 Dstn Dusp7 Eef1e1 Eif2s1 Eif5 Emb
Emc10 Exoc3l4 Faap24 Fam111a Fam174a Fbxw5 Fcna Fcnb Fech Fth1 Furin Gabarap Gclc Gclm Ghdc Glod5 Gripap1 Gss Gsta2 Gypc H1f0 H2ax Hal Hck Hemgn
Hipk1 Hk1 Hmga2 Hmgb2 Hnrnpa1 Hnrnpk Hnrnpm Hp1bp3 Hprt1 Hrg Hspe1 Ibsp Ifit1 Incenp Inhbe Jkamp Katnbl1 Kcna2 Kel Pnp Lage3 Lbr Lcp1 Lig4 LOC366772
Lrba Ltb4r Map4k3 Med25 Memo1 Mgat1 Mgat3 Mgst1 Micos10 Minpp1 Mki67 Mmp14 Mmp2 Mpst Mrps5 Mthfd2 Myh9 Ncapd2 Ndel1 Nedd4l Nedd8 Nfe2 Nipsnap1 Npm1 Nptxr
Nr0b1 Nxt1 Or1e35b Orm1 Ostf1 Otud3 P4hb Pabir1 Padi3 Pcbp1 Pdia3 Pdia4 Pecr Pfkl Pgap6 Pkd2 Pklr Pld2 Pola2 Ppp1cb Ppp1cc Ppp1r18 Ppp1r9b Ppp2r1b Ppp4r3a
Prc1 Prdx2 Prelid1 Prf1 Prg2 Prps1 Psma5 Psma6 Psmb7 Psmd12 Ptpa Ptpn7 Rack1 Rai14 Raly Rb1 Rbbp7 Rbm8a RGD1564906 Rgr Rhoc Rpia Rpl10 Rpl10a Rpl23
Rps10 Rps15 Rps19 Rpsa Rrp7a Rsad2 Sars1 Scarb1 Scn4a Sdcbp Sec11a Selenof Septin5 Serf2 Serpina3m Serpini2 Setd1a Sf3b3 Shmt2 Slc16a1 Slc4a1 Slc6a18 Slc7a5 Slc7a7 Slpi
Sltm Smco4 Smox Snrpel1 Snx3 Snx5 Sod1 Spon2 Srgn Srsf5 Stradb Stx1b Sub1 Sumo3 Swi5 Tacr1 Tcp1 Tfrc Thpol1 Tk1 Tln1 Tmcc2 Tmed2 Tmem14c Tmem223
Top1 Tp53 Tprg1l Trak2 Tspan8 Tuba1b Tubb4b Tubb5 Txn1 Uba2 Ube2b Ucp2 Urod Use1 Uso1 Vdac3 Vps25 Vps51 Wbp2 Wipf1 Xpo7 Ypel4 Zranb3

Gene set: Bithionol-333 mg/kg in Corn Oil-Rat-Bone marrow-3d
